# Cdh11 Mrc1 Translational Biomarkers GSE65267 1

Organism: Mus musculus
Source: Enrichr library RNAseq Automatic GEO Signatures Mouse
Set type: genes differentially expressed between conditions of a GEO RNA-seq study

Up-regulated or higher (250):
9030619P08Rik, A1cf, Aadat, Aass, Abat, Abhd3, Acad11, Acadm, Acat1, Acbd4, Ace, Acmsd, Acot13, Acox2, Acsl1, Acsm1, Acsm2, Acsm3, Acss2, Acy3, Adh1, Afap1l1, Agps, Akr1a1, Akr1c14,
Akr1c18, Aldh4a1, Aldh6a1, Aldh8a1, Aldob, Ankrd13c, Apom, Apoo, Aqp4, Aspdh, Ass1, Atp5f1a, Atp5f1b, Atp5pb, Atp5pf, Atrnl1, Bbox1, BC026585, Bkgd, Bmal1, Bnc2, C1qtnf3, C8a, Calml4, Cat,
Cbs, Ceacam2, Cfap184, Chac2, Chpt1, Chst9, Cideb, Cldn10, Clec2h, Clpx, Cltrn, Cmbl, Cndp2, Cog2, Col19a1, Col4a3, Col4a4, Col6a6, Cox7a2, Coxfa4, Cpeb4, Cpne4, Crot, Cryl1, Cth,
Cyb5a, Cyc1, Cyp2d12, Cyp2j5, Cyp4b1, Cyp51, Cyp7b1, Cysltr2, D630023F18Rik, Ddah1, Ddc, Defb19, Degs2, Dlst, Dmgdh, Dnaja1, Dnajc12, Dnajc19, Dpf3, Dusp15, Ech1, Eci3, Enpp2, Entpd5, Erc2,
Erich4, Esm1, Etfa, F13b, Faah, Fam243, Fbp1, Fbxo40, Fgf1, Fibin, Fmo5, Folr1, Ftcd, Gabrb3, Gatm, Gchfr, Ggct, Glyat, Gm12338, Gm12998, Gm4952, Gm6300, Gm7993, Gpd1, Gpr137b,
Grhpr, Gucy2f, H2bc12, Haao, Hsd17b11, Hsd3b2, Hsd3b4, Hsd3b8, Hsd3b9, Hspd1, Hyi, Hykk, Idi1, Igfbp5, Inmt, Iqsec2, Kap, Kcng1, Kdr, Keg1, Kl, L2hgdh, Lactb, Lactb2, Dld,
Lgr4, Lmbrd2, Lpl, Lrp2, Lrrc19, Lrrc3, Lrrk2, Lypla1, Macrod2, Magi2, Mcur1, Mep1a, Mgll, Mindy3, Mmp13, Mmut, Mpv17l, mt-Nd2, Nalcn, Ncam2, Nccrp1, Ndufa11, Ndufs2, Npas2, Npy,
Nr0b2, Odc1, Osbpl8, Pank1, Pbld2, Pcbd1, Pde9a, Pdk3, Pecr, Pink1, Pm20d1, Pnkd, Poldip2, Ppard, Ppt2, Prodh, Prok1, Pzp2, Qdpr, Rdh18-ps, Retsat, Rmdn1, Slc16a4, Slc17a3, Slc1a1,
Slc22a12, Slc22a26, Slc22a28, Slc22a30, Slc22a6, Slc22a7, Slc34a3, Slc3a1, Slc47a1, Slc67a1, Slc6a19, Slc7a13, Slc7a8, Slc9a6, Slc9a8, Slco1a1, Snx31, Sod1, Spata31e3, Stard10, Stxbp5l, Sucla2, Suclg1, Synpr, Sypl1,
Tbc1d7, Tbx10, Tcn2, Tm2d2, Tm4sf4, Tmbim6, Tmem144, Tmem169, Tmem229a, Tmem26, Tmprss9, Tpk1, Trac, Tst, Ugt2b37, Ugt2b38, Ugt3a1, Ugt3a2, Ugt8a, Uqcrc2, Vdr, Vegfa, Vill, Zfp706, Znrf2

Down-regulated or lower (250):
Tagln2 Nedd4 Clu Sox9 Slc75a1 Plch1 Nfat5 Sacs C3 Ankrd12 Rad18 Aldh1a2 Egr2 Col12a1 Id3 Osmr Birc2 Rps9 Jun Slc20a1 Slc13a1 Plekho1 Qser1 Dnase2a Npm1
Eri1 Tuba1a Myof Mrtfb Birc3 Col18a1 Arl4c Spaca6 Csf1 Prrg4 Ttc13 Sytl2 Lbp Tfdp1 Carmil1 Tapbp Mical3 Mob3a Arpc1b Mex3a Ccl7 Wee1 Mthfd1l Abcc4 Lilra6
Myo1e Il1rn Spp1 Stat3 Lsr Asns Ptgfrn Dock7 Myh9 Trib1 Dpysl3 Cep170 Cdc42ep4 Gxylt2 Acsl4 Col1a1 Tmcc3 St3gal1 Iqgap1 Krt18 Pdxk Ifngr1 Pea15a Tubb2b Anxa2
Tubb5 Hjurp Cldn1 Sh3bp4 Rtn4 F3 Tnfrsf1b Septin11 Nfkb1 Fblim1 Spaca7 Akap12 Akr1b8 Tnc Cp Vim Vcam1 Il36a Serpina10 Myo1d Shc1 Aebp1 H2-DMa Edn1 Zyx
Tnfaip3 Tuba1b Krt8 Adamts1 Cxcl2 Capg Txndc5 Ppl Ifngr2 Actn1 Gc Rpl3-ps1 Cdk6 Slf2 Dnajb13 Adgrg1 Angptl4 Prr15 Ucp2 Sh3bgrl3 Cpe Clcf1 Pdlim7 Tifa Fn1
Map4 Pvr Anxa3 Ehd4 Arf3 Unc13b Cfi Abca1 Flna Serpinb6b C4b Nras Golm1 2200002D01Rik Col6a3 Ier3 Psd3 Fst Col8a1 Trp53 Ifit2 Sik1 Nfkbiz Tsc22d1 Ptbp3
Creb5 Ankrd6 Mcl1 Bspry Ezh2 Bmp1 Plekhg2 Map3k1 Pold1 Rbm3 Sox4 Sparc Frk Thbs1 Msr1 Rbm43 Col4a2 Timp1 S100a6 Spns2 Msn Chrnb1 Ctxn1 Jak3 Ptp4a2
Pdpn Tpm1 Tmsb10 Gm8126 Slc34a2 Rras Lgi2 Spsb1 Muc1 Cyp4v3 Dsp F2rl1 Tgfbr1 Nek6 Sema5a Rab31 Gbp2b St6gal1 Gbp3 Llgl1 Lama5 Vmp1 Parp4 Ctsl Fat1
Wfdc2 Bhlhe40 Klf4 Plekha2 Pld2 Hells Foxj1 Anxa1 Nhsl1 Serpina3n Snx10 Tlcd5 Zfp36l1 Alpk1 Flnb Slc25a24 Smagp Smad2 Muc4 Pmaip1 Tax1bp3 Dysf Rbpms Tns3 Lhfpl2
Socs3 Sirpa Cttnbp2nl Icam1 Hspb1 Klf6 Clic1 Cd44 Efhd2 Aoc1 Hivep2 Per2 Leprot Cd24a Mxra7 Impdh2 Runx1 Bcl3 Ahnak Tpm3-rs7 Pira1 Col3a1 S100a11 Il34 Tacstd2

Study: GSE65267
